K562 KW-2449 10NM 24H
Homo sapiens, Enrichr library Sciplex Drug Perturbation Signatures 2025

Set type: genes differentially expressed after treatment with a drug or compound
Resource: https://jaspar.elixir.no/

Up-regulated or higher (499):
ABCC4, ABCC5, ABL1, ACLY, ACTR2, ACVR1, ADAM10, ADAMTSL4, ADGRL1, AFF4, AFG2A, AGAP1, AGO2, AHCY, AIRIM, AK1, AK8, AMMECR1, ANK3, ANKLE2, ANKRD11, ANKRD28, ANXA2, AP1G1, AP2M1,
AP3D1, APTX, ARHGAP12, ARHGAP24, ARHGAP35, ARID1A, ARID3A, ARID4B, ARRB1, ARTN, ASH1L, ASH2L, ASPH, ASXL1, ATF6B, ATP11A, ATP13A3, ATP5MC2, ATP6V0A1, ATRX, ATXN2, ATXN7L1, B3GALNT2, BACH2, BAZ1A,
BAZ1B, BCL2L13, BCL7A, BCLAF1, BCR, BICRAL, BLMH, BLOC1S6, BORCS5, BPTF, BRD10, BRD4, BRWD1, BRWD3, BTNL9, C1RL, CALM2, CAMKK2, CAMKMT, CAMTA1, CAPN2, CAPZA1, CAPZB, CARS2, CBFA2T3,
CBR4, CCAR1, CCDC18, CCM2, CCNY, CD44, CDC42BPB, CDC42SE1, CDC45, CDCA8, CDK5RAP2, CENPP, CEP192, CEP295, CEP350, CFDP1, CFLAR, CHD1L, CHD4, CHD9, CLCN3, CLEC16A, CLIC1, CLIP2, CLOCK,
CMIP, CMPK1, CNOT2, COA1, COG5, COMMD1, COMT, CPPED1, CR1L, CREM, CSDE1, CSE1L, CSPP1, CSTPP1, CTCF, CTCFL, CTTN, CUL4B, CUX1, CYB561A3, CYBC1, DARS1, DCAF7, DCUN1D4, DDX52,
DENND5A, DGCR8, DGKD, DIAPH1, DIP2B, DNAAF9, DNAH14, DNAJB14, DNAJC21, DNPEP, DOT1L, DYRK1A, ECE1, EDEM3, EIF3B, EIF4E, ELF2, ELL2, ELP4, EMC1, ENSA, EPS15L1, ERBIN, EXOC3L2, EXOC4,
EZH2, FAF1, FAM13A, FAM171A1, FAM222B, FAM234A, FCHSD2, FGF13, FLNA, FLT1, FNBP1, FNDC3B, FOXO3, FOXP1, FRYL, FTL, FYN, GABRG3, GALNT2, GIGYF2, GMDS, GMPS, GNAQ, GPC5, GPD2,
GPR107, GSE1, GTF2F2, H2AC6, HDAC1, HDLBP, HEATR1, HERC4, HIRA, HMBOX1, HMGCS1, HNRNPLL, HNRNPUL1, HPS5, HSPA4, IBTK, ICAM4, IGF2BP1, IGF2BP2, IGF2BP3, IL12RB2, IMMT, INTS1, INTS6L, INVS,
ISG20L2, ISYNA1, ITGAV, ITGB1, ITSN1, IWS1, KANSL1, KCNQ5, KDM1B, KHDC4, KIF14, KIF1B, KIF2A, KLC4, KLHL18, KMT2A, KRT18, LARP4, LIMA1, LIMD1, LIN28B, LNPEP, LONP2, LPIN2, LRBA,
LRIG1, LRP12, LRPPRC, LRRC4B, LTAP1, LUC7L, LYN, MACC1, MACO1, MAGI3, MAML2, MAN1A1, MAP2K1, MAP3K2, MAP3K5, MAP4K3, MAP7, MAPK1, MARK2, MATR3, MBNL1, MBTD1, MCEE, MDC1, MED12,
MEF2A, MEF2C, MEIOB, METTL8, MIA3, MIMS1, MINK1, MKI67, MORC2, MORF4L1, MOSMO, MYB, MYO1D, MYO3B, N4BP2, NAP1L1, NAT10, NCAM2, NCAPD2, NDUFS8, NEDD4L, NEMF, NETO2, NF1, NFATC2IP,
NFRKB, NLRP1, NOL10, NOL8, NOP14, NPR2, NR3C1, NR6A1, NSD2, NSD3, NSMCE2, NUBPL, NUMBL, NUP107, NUP153, NUP160, NUP210, NUP214, NUP37, NUP43, NUP62, ODR4, OLA1, OPHN1, PABPC1,
PAFAH1B1, PCGF6, PDAP1, PDCD6IP, PDE7A, PDHX, PDLIM5, PDS5A, PDSS1, PEX14, PHTF2, PKN3, PLEC, PNPT1, POLR2A, PPIL2, PPM1B, PPM1F, PPP2R5C, PREPL, PRKAR1B, PRKAR2B, PRPF40B, PRRC2B, PSMB2,
PTGES3, PTK2, PTPN1, PTPN11, PTPN7, PUM1, PUS7, QKI, R3HCC1L, R3HDM1, RAB11FIP3, RAB27A, RAB40C, RAB8B, RABGAP1, RAD51B, RAI14, RALA, RANBP2, RANBP9, RAP1A, RAP1B, RAPGEF1, RBFOX2, RBL1,
RBM26, RBM28, RBM33, RBM41, RCC2, RCSD1, RERE, REV3L, RFX1, RHAG, RHBDD2, RIC1, RLF, RNASE3, RNF216, RNF24, RNGTT, RORA, RPL11, RPL37, RPL39, RPL7, RPL7L1, RPS23, RPS6KC1,
RSF1, RSL1D1, RTN4, RTTN, RUFY2, RUNX1, SACK1D, SACS, SAE1, SAFB, SAMD4A, SATB2, SCAI, SCAND3, SCAP, SEC31A, SENP1, SEPTIN11, SEPTIN7, SERTAD2, SETD2, SFMBT2, SH2B3, SIK3, SIL1,
SIPA1L1, SKIC3, SLC19A1, SLC20A1, SLC25A15, SLC35B4, SLC38A2, SLC7A5, SLC9D1, SNRNP70, SOAT1, SOS2, SPIDR, SPRED1, SPTA1, SPTBN1, SPTLC1, SQSTM1, SREK1IP1, SRPK1, SRPK2, SRRM1, SSBP2, ST6GAL1, STT3B,
SUMO2, SUPT6H, SUSD1, SVIP, SYMPK, TAB3, TAF3, TAOK3, TARS1, TBK1, TBL1X, TBPL1, TCF12, TCF20, TEAD1, TENT4A, TFRC, THOC2, TIMP1, TLK2, TM9SF3, TMEM123, TMEM131L, TMEM182, TMEM217,
TMEM248, TMEM87B, TMEM94, TMOD1, TMOD3, TOP2A, TOP2B, TOR1B, TPR, TRIM24, TRIM33, TRNAU1AP, TRRAP, TSEN2, TTC28, TTL, TUBA1C, TYW1B, UBAP1, UBAP2, UBC, UBE2D2, UBE2D3, UBR3, UHMK1,
UNC13D, URB1, USP20, UTP20, VAPB, VPS13A, VRK1, WDFY3, WDR73, WNT5B, WWOX, XPO4, XPO7, XPR1, XRRA1, YTHDC1, YWHAZ, ZC3H14, ZC3H7B, ZC3HAV1, ZFAND6, ZKSCAN1, ZMYM2, ZRANB3

Down-regulated or lower (498):
AAK1, ABHD3, ACACA, ACSM3, ACSS2, ADAM9, ADAMTS3, ADGRB3, ADGRV1, AFF1, AGFG1, AGO1, AGO3, AGPAT5, AGTPBP1, AHCYL1, AHCYL2, AKAP8L, ALDH1A2, ALG13, ANAPC16, ANAPC5, ANGPT1, ANO10, ANP32A,
ANTXR2, ANXA1, AP2A1, AP2B1, ARHGAP18, ARHGEF2, ARL15, ARL6IP6, ARMC8, ARPC5, ATF7IP2, ATG10, ATG7, ATP2A2, ATP2B1, ATRN, AVL9, AXIN1, BCAT1, BCL2L1, BCOR, BDP1, BIRC6, BLTP1, BMP2K,
BNIP3L, BRAF, BTBD9, CABIN1, CADM2, CALR, CAPNS1, CASP8AP2, CCDC57, CCDC88A, CCND3, CCNI, CCT4, CD46, CD55, CDC123, CDC14A, CDK12, CDK13, CDKAL1, CDR2, CEP83, CLCN7, CLNS1A, CMBL,
CMTM4, CNOT1, CNOT10, COASY, COP1, COPE, COPG2, COX5B, COX8A, CPED1, CRADD, CREB3L2, CRKL, CRTC3, CTNNBIP1, CUL1, DAPK1, DCAF10, DCHS2, DCTN4, DDHD1, DDX39B, DDX46, DECR1, DENND4C,
DHDDS, DLG1, DNAJC2, DNAJC6, DNASE2, DNM2, DOCK11, DOCK8, DTNBP1, DYNC1LI2, DYNC2I1, ECD, ECHDC1, EEA1, EEF2, EIF1, EIF2AK2, EIF2S3, EIF5B, EIPR1, EMP3, ENO1, ENOSF1, EPC1, EPHB6,
EPRS1, ERO1A, ESRRB, ETF1, ETFA, ETV6, EXOC6, FAM168B, FANCI, FARS2, FASTKD1, FBH1, FBXO11, FBXO17, FBXW7, FHIT, FKBP5, FOXK2, FOXRED2, GALNT15, GAPDH, GART, GATAD1, GATAD2A, GCC2,
GCLC, GCLM, GLG1, GLMN, GLUL, GLYR1, GMCL1, GMPR, GNB1, GNGT1, GNPAT, GOLGA4, GON4L, GOSR1, GPATCH4, GRB2, GRID1, GSK3B, GSTP1, GTF2F1, HADHA, HBG1, HBG2, HDHD3, HERC2,
HIP1, HLCS, HM13, HMGB1, HMMR, HNRNPC, HNRNPU, HOOK3, HSP90AB1, HSPA5, HSPA9, HSPB1, HSPD1, HSPG2, IARS1, ICE2, IDE, IMMP2L, INO80, INTS6, IPO9, ITCH, ITFG1, ITFG2, ITGB3BP,
KANSL3, KAZN, KCMF1, KCTD20, KIAA0319L, KIF13A, KIF18B, KLF3, KLHDC10, KNTC1, KRT19, KRT8, KTN1, LAMP2, LAPTM4B, LAPTM5, LATS1, LBR, LCOR, LONP1, LPGAT1, LRP10, LTBP1, LTBP4, LYPLA1,
LYRM4, MACF1, MAGT1, MANBA, MAPK14, MAPK6, MAPRE2, MARCHF3, MBD5, MBOAT7, MDN1, MECP2, MED13L, MED15, MED27, MEIS2, METTL15, METTL2B, MIB1, MLLT10, MOB1B, MON2, MPV17, MRPL1, MRPL13,
MRPS18B, MRPS25, MRPS27, MSI2, MTA3, MTMR12, MTR, MTX2, MYADM, MYDGF, MYLIP, NAPG, NCOA3, NCOA4, NDC1, NDUFS4, NEB, NEBL, NEDD4, NFATC3, NFE2L2, NIBAN1, NLK, NMNAT1, NPEPPS,
NPL, NPM1, NRDC, NUFIP2, ODF2, OGDH, ORC5, OSBPL9, OTUD5, P4HA1, P4HB, PABPC4, PARD3B, PARG, PARN, PBRM1, PCM1, PDE3B, PDE8A, PDIA4, PDIA6, PDXDC1, PHKB, PHTF1, PIAS2,
PICALM, PIGU, PIP4K2A, PIP5K1B, PITRM1, PKIB, PKN2, PLCB1, PLCD1, PLCL1, PLOD1, PNISR, POLR1A, PPP1R8, PPP6R2, PRAME, PRC1, PRKAR2A, PRKCA, PRKCB, PRKCSH, PRMT3, PRPF38B, PRR14L, PSMD8,
PTGES2, PTPRC, R3HDM2, RAB11FIP1, RAB1A, RAB2A, RAB7A, RACK1, RAD18, RANBP10, RFWD3, RHEB, RHOBTB3, RHOT1, RIOK3, RNF111, RNF217, RNF38, RPL14, RPL19, RPL23A, RPL29, RPL3, RPL30, RPL37A,
RPLP1, RPN2, RPS18, RPS3, RPS5, RPS6, RPS8, RSL24D1, RUFY1, SARS2, SASH1, SCAF8, SCD, SCFD1, SCFD2, SCN9A, SDCCAG8, SDHC, SEC63, SEH1L, SENP2, SENP7, SET, SETD5, SETX,
SF3B3, SFTPA2, SFXN1, SHPRH, SIMC1, SLC16A1, SLC1A5, SLC20A2, SLC25A25, SLC25A37, SLC2A3, SLC35F2, SLC3A2, SLC6A8, SMAP2, SMARCA4, SMARCA5, SMC3, SMCHD1, SMYD3, SNX5, SOS1, SOX6, SPCS3, SPIRE1,
SPTLC2, SRGN, SSBP3, SSR1, SSR4, STAG2, STAT5A, STAU1, STON2, STRBP, STXBP5, SYNCRIP, TAC4, TACC1, TAF15, TAF2, TAMM41, TAOK1, TBC1D23, TCF3, TCF7L2, TES, TGOLN2, TLN1, TMEM209,
TMEM41B, TNPO2, TNRC6B, TOP1, TPCN1, TRAPPC10, TTC17, TTC3, TTF2, TUBA1B, TUBB, TXLNA, TXLNG, TYW1, UBAC1, UBAC2, UBE2G2, UBE2H, UBE2K, UBE2V2, UBL4A, UBR4, UCHL5, UPF3A, UPF3B,
UQCRC2, USP3, USP32, USP33, USP48, USP8, USP9X, UTP6, VAPA, VEPH1, VHL, VMP1, VPS13B, VPS13D, VPS51, VPS72, VPS8, VWDE, WDR7, WTAP, XKR3, XPO5, XRCC5, XXYLT1, YARS1,
YEATS2, YES1, YTHDC2, YY1AP1, ZBTB20, ZC3H7A, ZC3HC1, ZDHHC14, ZEB2, ZFPM2, ZMPSTE24, ZNF148, ZNF280B, ZNF318, ZNF33A, ZNF430, ZNF609, ZNF611, ZNF721, ZNF83, ZNRF1, ZRANB2, ZYG11B
